Set: CRCGN016_MCF10A.TP53.M_24H:O01
Species: Homo sapiens
Database: Harmonizome dataset Carcinogenome Chemical Perturbation Carcinogenicity Signatures
Description: UnTrt perturbation at 24 h in MCF10A.TP53.M (Carcinogenome)
Set type: small molecule perturbation
Association: gene-small molecule perturbation associations by differential expression of gene following small molecule perturbation
Measurement: gene expression by L1000 assay

Increased expression (95):
IDE ABCC5 RRS1 CNPY3 WIF1 DDN BZW2 CLEC7A COMP SLC25A13 C5 DUSP11 DPM1 ABCB6 COL11A1 GHR SLC37A4 HPCA GLRX2 SMNDC1 KPLCE CNPY3-GNMT HDAC2 AP3S1 EREG
RBFOX1 ISOC1 CCP110 RIPPLY2-CYB5R4 PLEKHF2 LGMN PPP1R2 FUT1 TEX11 TERT TXNDC9 TMED7 LCE2B H2BC12 SMIM41 RSPH6A LYN GPR88 RGS14 ST3GAL5 CD48 FGFR4 TFDP3 MINPP1 CRLF3
RAB21 DCK NECAB2 PLK2 PLSCR1 TGFB3 CD36 CETN3 RAP2C MYZAP EVI2A ZNF652 EEF1E1 PAK1IP1 NCDN CADM1 TOR4A TXNL4B MSMB RIDA LAMTOR3 DPH2 SBDS H2BC4 XRCC4
IGSF6 KCNA5 TEX30 FGL1 CERT1 PTGS2 TLK2 ACTR3B TIMM50 SLC5A6 LOC128966586 PSMA2 RDH14 ITGB3BP PDE1B CHIC2 TMEM70 H2BC9 PDCD10 NANOS3

Decreased expression (88):
- PPP2R5E (protein phosphatase 2 regulatory subunit B'epsilon)
- TUBA4A (tubulin alpha 4a)
- NFKBIA (NFKB inhibitor alpha)
- CIAPIN1 (cytokine induced apoptosis inhibitor 1)
- ETFB (electron transfer flavoprotein subunit beta)
- PCCB (propionyl-CoA carboxylase subunit beta)
- MT1X (metallothionein 1X)
- KRT14 (keratin 14)
- DDIT4 (DNA damage inducible transcript 4)
- MSN (moesin)
- HSD17B10 (hydroxysteroid 17-beta dehydrogenase 10)
- PIH1D1 (PIH1 domain containing 1)
- MT2A (metallothionein 2A)
- AKT1 (AKT serine/threonine kinase 1)
- TUBB6 (tubulin beta 6 class V)
- LRP10 (LDL receptor related protein 10)
- ARFIP2 (ARF interacting protein 2)
- HSPB1 (heat shock protein family B (small) member 1)
- ATG9A (autophagy related 9A)
- PLOD3 (procollagen-lysine,2-oxoglutarate 5-dioxygenase 3)
- ATP6AP1 (ATPase H+ transporting accessory protein 1)
- FAM50A (family with sequence similarity 50 member A)
- TKT (transketolase)
- CD81 (CD81 molecule)
- HMG20B (high mobility group 20B)
- RNF167 (ring finger protein 167)
- TSPAN4 (tetraspanin 4)
- STUB1 (STIP1 homology and U-box containing protein 1)
- ANXA2 (annexin A2)
- VAT1 (vesicle amine transport 1)
- PAFAH1B3 (platelet activating factor acetylhydrolase 1b catalytic subunit 3)
- NDRG1 (N-myc downstream regulated 1)
- ADGRE5 (adhesion G protein-coupled receptor E5)
- POLD4 (DNA polymerase delta 4, accessory subunit)
- TM9SF3 (transmembrane 9 superfamily member 3)
- DYNC1H1 (dynein cytoplasmic 1 heavy chain 1)
- PLK1 (polo like kinase 1)
- F8A2 (coagulation factor VIII associated 2)
- CDIPT (CDP-diacylglycerol--inositol 3-phosphatidyltransferase)
- ECH1 (enoyl-CoA hydratase 1)
- MVP (major vault protein)
- TWF2 (twinfilin actin binding protein 2)
- OXA1L (OXA1L mitochondrial inner membrane insertase)
- GRINA (glutamate ionotropic receptor NMDA type subunit associated protein 1)
- PSMD2 (proteasome 26S subunit ubiquitin receptor, non-ATPase 2)
- HDLBP (high density lipoprotein binding protein)
- RBM6 (RNA binding motif protein 6)
- POLR2I (RNA polymerase II subunit I)
- COQ9 (coenzyme Q9)
- ETHE1 (ETHE1 persulfide dioxygenase)
- CEBPA (CCAAT enhancer binding protein alpha)
- PNKP (polynucleotide kinase 3'-phosphatase)
- TUFM (Tu translation elongation factor, mitochondrial)
- FAH (fumarylacetoacetate hydrolase)
- PTOV1 (PTOV1 extended AT-hook containing adaptor protein)
- CDC42BPB (CDC42 binding protein kinase beta)
- ITGA5 (integrin subunit alpha 5)
- NSDHL (NAD(P) dependent 3-beta-hydroxysteroid dehydrogenase NSDHL)
- SDHB (succinate dehydrogenase complex iron sulfur subunit B)
- ILK (integrin linked kinase)
- CDC25B (cell division cycle 25B)
- NDUFS2 (NADH:ubiquinone oxidoreductase core subunit S2)
- CAPN2 (calpain 2)
- COG4 (component of oligomeric golgi complex 4)
- GABARAP (GABA type A receptor-associated protein)
- VPS4A (vacuolar protein sorting 4 homolog A)
- NPDC1 (neural proliferation, differentiation and control 1)
- GRN (granulin precursor)
- FAM3A (FAM3 metabolism regulating signaling molecule A)
- ZNF185 (zinc finger protein 185 with LIM domain)
- CHMP4B (charged multivesicular body protein 4B)
- AXIN1 (axin 1)
- SUN2 (Sad1 and UNC84 domain containing 2)
- UQCRC1 (ubiquinol-cytochrome c reductase core protein 1)
- ATP5F1B (ATP synthase F1 subunit beta)
- NDUFS8 (NADH:ubiquinone oxidoreductase core subunit S8)
- TBC1D10B (TBC1 domain family member 10B)
- KLC1 (kinesin light chain 1)
- IST1 (IST1 factor associated with ESCRT-III)
- DDB1 (damage specific DNA binding protein 1)
- CD151 (CD151 molecule (Raph blood group))
- ABCF3 (ATP binding cassette subfamily F member 3)
- HOXA5 (homeobox A5)
- GABRE (gamma-aminobutyric acid type A receptor subunit epsilon)
- RABAC1 (Rab acceptor 1)
- PRAF2 (PRA1 domain family member 2)
- FLNA (filamin A)
- TNIP1 (TNFAIP3 interacting protein 1)
